CREM
Homo sapiens, Harmonizome dataset LINCS L1000 CMAP CRISPR Knockout Consensus Signatures

cAMP responsive element modulator. This gene encodes a bZIP transcription factor that binds to the cAMP responsive element found in many viral and cellular promoters. It is an important component of cAMP-mediated signal transduction during the spermatogenetic cycle, as well as other complex processes. Alternative promoter and translation initiation site usage allows this gene to exert spatial and temporal specificity to cAMP responsiveness. Multiple alternatively spliced transcript variants encoding several different isoforms have been found for this gene, with some of them functioning as activators and some as repressors of transcription. [provided by RefSeq, Jul 2008] (NCBI Entrez Gene Database, 1390)

Link: https://ncbi.nlm.nih.gov/gene/1390
Set type: gene perturbation
Association: gene-gene associations by differential expression of gene A following perturbation of gene B
Measurement: gene expression by L1000 assay

Increased expression (250):
HS2ST1, IGFBP5, BEX1, BRCA1, NR2F1, NTS, FGFR3, BMP4, DNAJA3, TMEM158, TNC, NRGN, HBB, RNASE2, AKR7A2, DCXR, PLK1, BIRC5, DIRAS3, DLK1, DPYSL3, DPYD, SLC37A4, SV2A, FASN,
CPVL, DHCR24, PCYOX1L, SPINK2, HADHA, PCP4, KIF20A, S100A8, SDC2, LYZ, PRKCA, LBR, C7, SERPINE2, NPY, SRGN, NUSAP1, HOPX, GSTM3, ITGAE, RPA3, CCNB2, ITGB3BP, P3H2, LTF,
CHI3L1, LRRN3, NEIL3, GUCY2C, SPARC, PF4, PKIA, GBE1, PRIM1, PRKAR2B, SSX2IP, ID4, TMEM38B, INSIG1, ZBTB18, ESPL1, CTNNAL1, DHFR, NPTX1, CEBPA, HBD, RLIG1, PDP1, CSGALNACT1, MGAM,
DEFA4, B3GNT1, TSPAN5, IDH2, UNC119B, S100A9, SLC3A1, MAP3K5, LMNB2, CLC, KIF18B, VSNL1, NRN1, FADS1, CCNF, MRTFB, CDH2, HLTF, MSMO1, CDC7, FXYD2, OIP5, CHST2, MYBL1, CDK1,
CCNA2, SLC2A4RG, DHCR7, PLPP3, DLEU1, ALDOC, EPHX2, TECR, TFPI, RNASE3, MLEC, NUDT11, TMX1, FBXO5, MT3, SELL, ICMT, TROAP, DLGAP5, COLEC11, ATXN10, COL1A2, KIF11, PIMREG, CTSK,
FABP6, ENO2, CRYM, ACAT2, CETN2, NCAPD3, PDE8B, WNT5A, SKIC8, HMGCR, KIF15, MFF, BGN, CEP15, ASF1B, TMX4, SPTSSA, RACGAP1, LMNB1, SLC6A8, RTN3, PGD, AP3M2, EXTL2, LSM2,
TRMT5, NMU, PARP16, PTGS2, FOXM1, LAPTM4B, CNN3, PRKD3, PRKACB, ADO, PPA2, UCHL1, HOXC6, PPP3CA, MAD2L1, NCAM1, CD2, NHS, SRP9, RAPSN, SERBP1, TM7SF2, SLC25A1, ITGA8, TMSB15A,
NTRK2, SELENOF, DNASE1L3, SPOCK1, AMD1, APBA2, PRRC2A, CYP26A1, LSM6, DEK, CDCA4, TMPO, CRIP2, SAXO6, ABCC4, CHI3L2, GET1, ZMYM3, APMAP, RPS4Y1, PSIP1, ANGPT1, PURA, ABHD10, NME4,
NEK2, CD300A, SNCA, RSAD1, BPI, NT5DC2, TMEM168, CTSG, MYBL2, SLC19A1, EPHA4, VBP1, CRELD2, ALDH6A1, SCD, MDC1, KLHDC3, KCNN2, NUCKS1, NDUFB5, AKT3, LTBP1, SPC25, YKT6, SERPINI1,
DUT, PDGFRA, PIP4K2B, ATP6V1D, POLE2, GLB1L2, GPM6A, HDDC2, ARG2, PGM1, G3BP1, AKAP7, RANBP1, TMEM106B, VIM, ZNF274, PCDH9, VCAM1, E2F8, FSD1, GATD3, SFTPA2, THYN1, PRUNE2, ZNF175

Decreased expression (249):
IFI27, IFIT1, MX1, ISG15, HSPA1A, IFI44L, ISG20, CDKN1A, FIS1, IL32, HMOX1, BTG2, CCL20, KLF6, TNFSF10, KRT14, GPRC5A, HSPA6, HERPUD1, ANO1, SCGB2A2, IER5, CFB, ALDH7A1, OAS1,
CARD10, IFIT3, IFI6, SCGB1D2, MVP, ASS1, CXCL2, SIK1, HSPB1, LAMC2, CD55, MCL1, PLK2, F2RL1, PARP12, INPP4B, EIF5, KRT17, CXCL10, TRIM22, RRAD, MFAP5, GAS6, OAS3, MAP1LC3B,
LAMB3, IRF7, STK10, SHTN1, IRF9, HSPB8, AZGP1, ANXA3, IFI44, CEBPB, HSPA2, SCGB2A1, MT1E, IRS2, SLC12A2, YBX3, CRYAB, XAF1, EGFL6, RSAD2, MIR22HG, ZNF91, IL1A, PPP1R15A, TNFRSF10B,
CCN2, KLF4, CXCL8, KLK10, RELB, HSPH1, XIC, RIGI, SFRP4, CPM, GAB2, OAS2, ZBED2, ADAM10, CXCL13, OXA1L, INHBA, IFIH1, DNAJB2, OSR2, FKBP11, MYC, KLHL41, DSP, PKP2,
TNIP1, SERPINB5, SLPI, MYOF, PELI1, HERC6, CXCL11, TAP1, SLC2A6, IFITM1, NFKBIA, ALDH1A3, MYO1B, SP110, ACKR3, PLAAT3, SLC39A6, TIPARP, FHL2, ABCG1, RGCC, IGF1R, RABAC1, FOSL2, ZMAT3,
CAVIN3, STK26, HSP90AA1, SOWAHC, SERPINB2, PHLDA2, SAMD9, COL16A1, OASL, MAP7D1, BIRC3, FXYD3, CRABP2, IFITM3, ZKSCAN1, BIK, GATA6, ZNF706, PHF11, PRSS23, KLK11, KRT23, RRAGC, OGA, OPTN,
AHNAK2, ASAP2, POLDIP2, RFTN1, SLC30A1, AREG, POU2AF1, OLFML2A, TRIP6, TIGAR, EFNA1, ATF3, MICAL1, RYBP, P4HA2, TIMP1, DUSP4, CYB5R2, PYCARD, KLHL24, TYMP, AK1, PERP, MXRA5, BMP2,
ETS2, SERPINB1, SGK1, ZFAND5, CCNG2, CASP7, VPREB1, WDR45, JUNB, ZNF165, LGALS3BP, FGD6, EMP1, ABCA1, CD14, SNAI2, RNF103, CRK, LAMA3, IL18, DNAJA1, IFI16, CXCL5, AKR1B10, MYO1E,
MAP4K4, MT1X, UBE2L6, CAPN2, DHRS2, FBN2, AKR1C2, PIEZO2, MYO1D, TTN, IL6, WIPI1, SERPING1, NEU1, H2BC5, SLC31A2, PAWR, IGF2R, LGALS4, KLK5, TMEM176B, HSPA4L, MMP10, KRT7, PTGES,
PPFIA1, TMPRSS4, AHNAK, RAB9A, KIAA0040, SWAP70, ARPC1B, C3, ZNF394, DSG2, MPDZ, IST1, DDX60, SLC38A1, GALNT6, PTPRE, TSC22D2, HECA, SQSTM1, HBP1, TSPAN1, CD163, CAPN3, RARRES2
